Organism: Homo sapiens
Source: Enrichr library LINCS L1000 Chem Pert
Set type: genes differentially expressed after treatment with a drug or compound
Resource: https://clue.io/

Up-regulated or higher (63):
- ABHD5 (abhydrolase domain containing 5, lysophosphatidic acid acyltransferase)
- ADA (adenosine deaminase)
- ADCK2 (aarF domain containing kinase 2)
- ADIPOR1 (adiponectin receptor 1)
- ADRA1A (adrenoceptor alpha 1A)
- AGER (advanced glycosylation end-product specific receptor)
- ANGPT2 (angiopoietin 2)
- APMAP (adipocyte plasma membrane associated protein)
- ASS1 (argininosuccinate synthase 1)
- ATP5MJ (ATP synthase membrane subunit j)
- B3GALT2 (beta-1,3-galactosyltransferase 2)
- BCL6 (BCL6 transcription repressor)
- C11orf71 (chromosome 11 open reading frame 71)
- CACNA1I (calcium voltage-gated channel subunit alpha1 I)
- CARTPT (CART prepropeptide)
- CASP1 (caspase 1)
- CCDC59 (coiled-coil domain containing 59)
- CDC14B (cell division cycle 14B)
- CPNE6 (copine 6)
- CPSF7 (cleavage and polyadenylation specific factor 7)
- DNASE2 (deoxyribonuclease 2, lysosomal)
- DOCK6 (dedicator of cytokinesis 6)
- DPT (dermatopontin)
- EAPP (E2F associated phosphoprotein)
- EID1 (EP300 interacting inhibitor of differentiation 1)
- ENPP1 (ectonucleotide pyrophosphatase/phosphodiesterase 1)
- ESRP1 (epithelial splicing regulatory protein 1)
- FAM234B (family with sequence similarity 234 member B)
- GTF2E2 (general transcription factor IIE subunit 2)
- HLA-DRA (major histocompatibility complex, class II, DR alpha)
- IFNA2 (interferon alpha 2)
- ITGB6 (integrin subunit beta 6)
- KCNMA1 (potassium calcium-activated channel subfamily M alpha 1)
- KDM4A (lysine demethylase 4A)
- KIF18B (kinesin family member 18B)
- KRT4 (keratin 4)
- LMF2 (lipase maturation factor 2)
- LOX (lysyl oxidase)
- MAPK13 (mitogen-activated protein kinase 13)
- MAPKBP1 (mitogen-activated protein kinase binding protein 1)
- MCFD2 (multiple coagulation factor deficiency 2, ER cargo receptor complex subunit)
- MIS18A (MIS18 kinetochore protein A)
- MVP (major vault protein)
- NOS2 (nitric oxide synthase 2)
- NOX4 (NADPH oxidase 4)
- NPFFR1 (neuropeptide FF receptor 1)
- NPY (neuropeptide Y)
- NRP1 (neuropilin 1)
- PHC1 (polyhomeotic homolog 1)
- PPP2R5D (protein phosphatase 2 regulatory subunit B'delta)
- PRCP (prolylcarboxypeptidase)
- PTPRC (protein tyrosine phosphatase receptor type C)
- PTPRF (protein tyrosine phosphatase receptor type F)
- RRN3 (RNA polymerase I transcription factor RRN3)
- TCTA (T cell leukemia translocation altered)
- TM4SF1 (transmembrane 4 L six family member 1)
- TMPRSS3 (transmembrane serine protease 3)
- TP53AIP1 (tumor protein p53 regulated apoptosis inducing protein 1)
- UBE2C (ubiquitin conjugating enzyme E2 C)
- WASHC3 (WASH complex subunit 3)
- ZNF329 (zinc finger protein 329)
- ZSCAN2 (zinc finger and SCAN domain containing 2)
- ZWILCH (zwilch kinetochore protein)

Down-regulated or lower (101):
- ABCA6 (ATP binding cassette subfamily A member 6)
- ACTN2 (actinin alpha 2)
- ADAMTS2 (ADAM metallopeptidase with thrombospondin type 1 motif 2)
- ADAT1 (adenosine deaminase tRNA specific 1)
- AGRP (agouti related neuropeptide)
- AGXT (alanine--glyoxylate aminotransferase)
- AMACR (alpha-methylacyl-CoA racemase)
- AMDHD2 (amidohydrolase domain containing 2)
- ANGPTL2 (angiopoietin like 2)
- ANKRA2 (ankyrin repeat family A member 2)
- AOC4P (amine oxidase copper containing 4, pseudogene)
- APOC1 (apolipoprotein C1)
- APOO (apolipoprotein O)
- AQP1 (aquaporin 1 (Colton blood group))
- ARF4 (ARF GTPase 4)
- ATRX (ATRX chromatin remodeler)
- BABAM2 (BRISC and BRCA1 A complex member 2)
- BBIP1 (BBSome interacting protein 1)
- BCR (BCR activator of RhoGEF and GTPase)
- BHLHE40 (basic helix-loop-helix family member e40)
- BMP7 (bone morphogenetic protein 7)
- CA14 (carbonic anhydrase 14)
- CAPNS1 (calpain small subunit 1)
- CAPRIN1 (cell cycle associated protein 1)
- CBR3 (carbonyl reductase 3)
- CD63 (CD63 molecule)
- CD7 (CD7 molecule)
- CDK14 (cyclin dependent kinase 14)
- CEP131 (centrosomal protein 131)
- CEP85 (centrosomal protein 85)
- CHIC2 (cysteine rich hydrophobic domain 2)
- CHM (CHM Rab escort protein)
- CIAO3 (cytosolic iron-sulfur assembly component 3)
- CLCN3 (Cl-/H+ antiporter 3)
- COL5A1 (collagen type V alpha 1 chain)
- COQ8B (coenzyme Q8B)
- CRAT (carnitine O-acetyltransferase)
- CRNN (cornulin)
- CROCC (ciliary rootlet coiled-coil, rootletin)
- CTRL (chymotrypsin like)
- CTSS (cathepsin S)
- CYLD (CYLD lysine 63 deubiquitinase)
- CYP2D6 (cytochrome P450 family 2 subfamily D member 6 (gene/pseudogene))
- DAXX (death domain associated protein)
- DBH (dopamine beta-hydroxylase)
- DBI (diazepam binding inhibitor, acyl-CoA binding protein)
- DDX4 (DEAD-box helicase 4)
- DEPDC5 (DEP domain containing 5, GATOR1 subcomplex subunit)
- DKFZP434A062 (uncharacterized LOC26102)
- DKK3 (dickkopf Wnt signaling pathway inhibitor 3)
- DMAC2L (distal membrane arm assembly component 2 like)
- DOP1A (DOP1 leucine zipper like protein A)
- DPF2 (double PHD fingers 2)
- DR1 (down-regulator of transcription 1)
- DSG2 (desmoglein 2)
- EDNRB (endothelin receptor type B)
- EED (embryonic ectoderm development)
- EIF5 (eukaryotic translation initiation factor 5)
- ELOVL5 (ELOVL fatty acid elongase 5)
- EVL (Enah/Vasp-like)
- FCAR (Fc alpha receptor)
- FCER1G (Fc epsilon receptor Ig)
- FDFT1 (farnesyl-diphosphate farnesyltransferase 1)
- FFAR3 (free fatty acid receptor 3)
- FTCD (formimidoyltransferase cyclodeaminase)
- GALNT7 (polypeptide N-acetylgalactosaminyltransferase 7)
- HMOX1 (heme oxygenase 1)
- HROB (homologous recombination factor with OB-fold)
- IQGAP1 (IQ motif containing GTPase activating protein 1)
- ITGB3BP (integrin subunit beta 3 binding protein)
- JPT2 (Jupiter microtubule associated homolog 2)
- KAT6A (lysine acetyltransferase 6A)
- KHDC4 (KH domain containing 4, pre-mRNA splicing factor)
- KIF14 (kinesin family member 14)
- KIF5C (kinesin family member 5C)
- KLHL21 (kelch like family member 21)
- MYRF (myelin regulatory factor)
- NIPSNAP1 (nipsnap homolog 1)
- NPC1 (NPC intracellular cholesterol transporter 1)
- NUP93 (nucleoporin 93)
- PARP1 (poly(ADP-ribose) polymerase 1)
- PCM1 (pericentriolar material 1)
- PPIG (peptidylprolyl isomerase G)
- PPP2R5D (protein phosphatase 2 regulatory subunit B'delta)
- PSMA7 (proteasome 20S subunit alpha 7)
- PSME2 (proteasome activator subunit 2)
- PSPH (phosphoserine phosphatase)
- PWP1 (PWP1 homolog, endonuclein)
- RAC2 (Rac family small GTPase 2)
- RHOV (ras homolog family member V)
- RXYLT1 (ribitol xylosyltransferase 1)
- S100A13 (S100 calcium binding protein A13)
- SH3BP5 (SH3 domain binding protein 5)
- SKIC2 (SKI2 subunit of superkiller complex)
- SLC25A13 (solute carrier family 25 member 13)
- SORBS3 (sorbin and SH3 domain containing 3)
- SPR (sepiapterin reductase)
- STAT3 (signal transducer and activator of transcription 3)
- STAT5B (signal transducer and activator of transcription 5B)
- TMCO1 (transmembrane and coiled-coil domains 1)
- WASHC5 (WASH complex subunit 5)

Set: CPD003 PC3 6H-topotecan hcl-10.0
